AZD-7648_SK-MEL-2
Homo sapiens, Harmonizome dataset Tahoe Therapeutics Tahoe 100M Perturbation Atlas

AZD-7648 perturbation in SK-MEL-2 cell line (Tahoe Therapeutics)

Set type: drug perturbation
Association: gene-drug perturbation associations by differential expression of gene following drug perturbation
Measurement: gene expression by RNA-seq

Increased expression (100):
AKAP12, FMN1, HSP90AB1, HSP90AA1, RPS3, HNRNPA2B1, SFTPA2, ANGPTL4, CCND1, MT2A, VIM, CD44, SERPINA3, ANKRD1, TM4SF1, SERPINE2, HSPA8, BHLHE40, MSN, CTSB, MYH9, NPM1, B2M, LDHA, SIPA1L1,
XRCC6, DCBLD2, AHNAK, ENO1, IGFBP3, WWTR1, SPTBN1, EIF4G2, HNRNPU, ABL2, DST, CDK6, MKI67, AMOTL1, SMAD3, RUNX1, ICAM1, ALCAM, STAT1, RPS6, RPS4X, ANXA2, TPM3, PARP14, ASPH,
NFE2L1, PKM, EMP1, CTNNA1, YWHAZ, ITGA2, FNDC3B, KLF6, PRRC2C, BNIP3L, CALM2, GOLGB1, CORO1C, CD59, RACK1, PITPNC1, ACTN1, SH3KBP1, PGK1, SLC2A3, CXCL8, DDX5, NAP1L1, KTN1, PLOD2,
ANXA5, ZBTB38, HSPA4, PFKFB4, YBX3, TRIO, DUSP6, NDRG1, UACA, BCAP31, YWHAB, CTTN, DIAPH1, EZR, HSPD1, HNRNPA1, IQGAP1, CANX, ERC2, IPO7, DNAJA1, CENPF, IGFN1, HIVEP2, NAV2

Decreased expression (100):
LSAMP, IMMP2L, NLGN1, FRMD4A, SPARC, CADM1, MARCHF1, MSI2, FHIT, SREBF2, FTL, RAD51B, PTPRM, LINGO2, RBPJ, SMYD3, BCAS3, CHST11, SBF2, ZCCHC7, FN1, DLGAP1, BIRC6, PDZRN3, TNNC1,
ZBTB20, GOLGA4, ITPR1, SLC39A11, RAB7A, TTC3, ZNF292, LDLRAD3, ANKRD17, TBL1XR1, RPS6KC1, AGAP1, INPP4B, LRBA, DIP2C, FYN, MFSD12, NHSL1, ZFAND3, MACROD2, DLG1, CNIH3, CLEC2D, EHBP1, HIBADH,
WDPCP, TPTEP2-CSNK1E, MLLT3, KCNQ5, AKT3, IARS1, SOX5, ENAH, AUTS2, MBNL1, VDAC1, SRPK2, ROBO2, LCORL, MON2, ARMC9, IL1RAPL1, DIAPH2, HSPG2, RBMS3, OGA, MICAL3, CTSD, TFRC, GPHN,
HELZ, GAPDH, GPR137B, DDX17, SLC1A4, ADAM17, RBM39, UBE2E1, GRB10, GNGT1, PHLPP1, TRIQK, KAZN, UBE2E2, PHTF1, FTO, PRAME, STRN3, ST6GAL1, MLLT10, EXOC4, AP3B1, SUPT3H, OGT, PNISR
